Experiment: XBP1 OE MOUSE GSE46178 CREEDSID GENE 1437 UP
Species: Mus musculus (genes given as human orthologs)
Database: ChEA3 benchmark signatures
Content: genes that go up after a single transcription factor is knocked out, knocked down or overexpressed (GEO study)

Genes (277):
STT3A, USO1, P4HB, PRG4, TCEAL9, NARS1, PRDX5, FBLN2, SPP1, EIF3B, TMEM208, HMOX1, CHMP5, PDIA4, MGAT2, TMED2, PRDX6, SSR4, YIPF5, PGK1, CCL2, POLR2G, PTX3, HDLBP, TSLIG3A,
PRAF2, RPN2, SUCLG1, SURF1, SLC3A2, MOGS, SELENOF, FKBP2, ATOX1, SERPINH1, CDK2AP2, OSTC, IK, UQCRH, PROCR, SRP19, NME1, AP2M1, ESYT1, EEF1G, OSBP, COL1A2, COPE, NUPR1, RPL10,
YIF1A, ARPC3, BCAT1, EMC7, OSMR, EDEM2, SEC11A, SNRPC, MRPS18B, PVR, CCDC127, SLC16A1, RNF5, NUCB2, TMED3, SEC23B, RPS15A, NFXL1, RABAC1, DNAJC3, DAD1, MAGOH, MRPS12, RARS1, SLC35B1,
PDPN, CXCL12, IER3, EBP, ATP5MC1, NIBAN2, EMB, SRP14, SPCS2, PSMD14, LMAN1, TXNDC5, PRR13, LGALSL, GORASP2, LRG1, SLC30A5, IL6ST, EIF4A3, NDUFA1, C3, FAM162A, PDIA3, SSR1, SLC39A7,
TM9SF3, GAPDH, TFG, TXNDC17, ANXA8, SEC61G, RPS21, GSTP1, IFRD1, SSR3, MMADHC, RPL36AL, CLINT1, DYNLL1, OS9, SLPI, CRELD2, SNX17, DNAJB9, DNAJB11, MT2A, CMAS, RPS3, CLPTM1L, HAX1,
SELENOS, SERPINE1, EDEM3, EIF5A, RPL4, MAGT1, SDF2L1, GPR108, EEF1B2, PNP, GABARAPL2, RNH1, RRM2, SMIM14, DMKN, CDIPT, RPL27A, ALDH9A1, GOLGA7, NOP10, VKORC1, ARHGDIB, SRPRA, EIF2B4, SRPRB,
POLD4, SEC11C, TMBIM4, ARL6IP5, RPS23, HSP90B1, KARS1, PREB, SDF2, SRM, CD68, NELFE, SNW1, PRPS1, SEC61B, ARF4, VCP, CALU, HERPUD1, CCN5, SERP1, MAN2A1, SARAF, SNX3, HP,
SPCS3, RPL38, SPCS1, RPL34, PDIA5, SRP68, FKBP10, RACK1, SQSTM1, LCN2, CALR, EEF1A1, LGMN, LMAN2, ANGPTL4, RARRES2, ITM2C, SURF4, CTSL, OAT, ERP44, RRBP1, PHF5A, LOX, SRSF5,
GPR180, RPLP0, FYRD1, EFEMP2, MCFD2, HOXA1, COPB1, SLC38A10, HSPA5, PSMA5, GSTM2, TMEM176B, TIMP1, MT1A, ERP29, ERO1A, DDOST, ZMPSTE24, ODC1, RWDD4, TSC22D1, BUD31, MIA3, EIF6, COPB2,
PEBP1, SYVN1, MANF, ARMCX3, NME2, RNF181, EMILIN1, GABARAP, HARS1, ERH, UBA52, DERL1, EREG, ARPC1B, GNS, RPS5, GLRX, SGK1, MIEN1, AAMP, SELENOK, SAR1A, TMED9, ISG20, SEC61A1,
EMC3, KDELR3, PSENEN, SEC24D, WFS1, SRP9, PPIB, RPL7A, TCEAL8, CD14, EIF3D, XDH, LPIN3, LRRC59, SNU13, FAU, PDIA6, COPA, P3H4, SNAP47, ADAM9, RPN1, RPS25, NUCB1, RPLP2,
SSR2, ARFGAP3
